# Belumosudil (mesylate)_PANC-1

Organism: Homo sapiens
Source: Harmonizome dataset Tahoe Therapeutics Tahoe 100M Perturbation Atlas
Set type: drug perturbation
Association: gene-drug perturbation associations by differential expression of gene following drug perturbation
Measurement: gene expression by RNA-seq

Belumosudil (mesylate) perturbation in PANC-1 cell line (Tahoe Therapeutics)

Increased expression (100):
- AKAP12 (A-kinase anchoring protein 12)
- VIM (vimentin)
- FBL (fibrillarin rRNA 2'-O-methyltransferase)
- ERRFI1 (ERBB receptor feedback inhibitor 1)
- GAPDH (glyceraldehyde-3-phosphate dehydrogenase)
- PTMA (prothymosin alpha)
- RPS16 (ribosomal protein S16)
- NPM1 (nucleophosmin 1)
- SCD (stearoyl-CoA desaturase)
- ZFP36 (ZFP36 zinc finger CCCH-type)
- H1-0 (H1.0 linker histone)
- TM4SF1 (transmembrane 4 L six family member 1)
- JMJD1C (jumonji domain containing 1C)
- S100A6 (S100 calcium binding protein A6)
- P4HA1 (prolyl 4-hydroxylase subunit alpha 1)
- TXNRD1 (thioredoxin reductase 1)
- RPL4 (ribosomal protein L4)
- ANXA2 (annexin A2)
- PLOD2 (procollagen-lysine,2-oxoglutarate 5-dioxygenase 2)
- MKI67 (marker of proliferation Ki-67)
- FTH1 (ferritin heavy chain 1)
- GARS1 (glycyl-tRNA synthetase 1)
- BIRC2 (baculoviral IAP repeat containing 2)
- BIRC3 (baculoviral IAP repeat containing 3)
- LOC102724023 (glutamine amidotransferase class 1 domain containing 3B)
- UBC (ubiquitin C)
- SERPINE1 (serpin family E member 1)
- YWHAZ (tyrosine 3-monooxygenase/tryptophan 5-monooxygenase activation protein zeta)
- TOP2A (DNA topoisomerase II alpha)
- ITGA2 (integrin subunit alpha 2)
- EEF1A1 (eukaryotic translation elongation factor 1 alpha 1)
- MAP1B (microtubule associated protein 1B)
- ANGPTL4 (angiopoietin like 4)
- ARRDC3 (arrestin domain containing 3)
- SNX9 (sorting nexin 9)
- KPNB1 (karyopherin subunit beta 1)
- TBC1D8 (TBC1 domain family member 8)
- CD44 (CD44 molecule (IN blood group))
- KMT2A (lysine methyltransferase 2A)
- CDK19 (cyclin dependent kinase 19)
- RAD21 (RAD21 cohesin complex component)
- PDGFB (platelet derived growth factor subunit B)
- ERO1A (endoplasmic reticulum oxidoreductase 1 alpha)
- DDIT4 (DNA damage inducible transcript 4)
- ANLN (anillin, actin binding protein)
- MXI1 (MAX interactor 1, dimerization protein)
- KLF6 (KLF transcription factor 6)
- TPD52 (tumor protein D52)
- TPX2 (TPX2 microtubule nucleation factor)
- FBXO17 (F-box protein 17)
- SBF2 (SET binding factor 2)
- CDCP1 (CUB domain containing protein 1)
- MLF1 (myeloid leukemia factor 1)
- LRP11 (LDL receptor related protein 11)
- SEMA4B (semaphorin 4B)
- RB1CC1 (RB1 inducible coiled-coil 1)
- TMEM123 (transmembrane protein 123)
- STAT1 (signal transducer and activator of transcription 1)
- VMP1 (vacuole membrane protein 1)
- AFAP1 (actin filament associated protein 1)
- ZNF292 (zinc finger protein 292)
- HSPA9 (heat shock protein family A (Hsp70) member 9)
- PABPC1 (poly(A) binding protein cytoplasmic 1)
- TMEM41B (transmembrane protein 41B)
- RSL1D1 (ribosomal L1 domain containing 1)
- IQGAP1 (IQ motif containing GTPase activating protein 1)
- LSM14A (LSM14A mRNA processing body assembly factor)
- SQSTM1 (sequestosome 1)
- SESN2 (sestrin 2)
- NFE2L2 (NFE2 like bZIP transcription factor 2)
- BHLHE40 (basic helix-loop-helix family member e40)
- ABCC1 (ATP binding cassette subfamily C member 1 (ABCC1 blood group))
- STAT3 (signal transducer and activator of transcription 3)
- ESYT2 (extended synaptotagmin 2)
- MATR3 (matrin 3)
- ENO1 (enolase 1)
- IPO7 (importin 7)
- AXL (AXL receptor tyrosine kinase)
- ATF6 (activating transcription factor 6)
- YBX3 (Y-box binding protein 3)
- DARS1 (aspartyl-tRNA synthetase 1)
- MAP3K2 (mitogen-activated protein kinase kinase kinase 2)
- ATF3 (activating transcription factor 3)
- ADM (adrenomedullin)
- GOLT1A (golgi transport 1A)
- BNIP3 (BCL2 interacting protein 3)
- SINHCAF (SIN3-HDAC complex associated factor)
- YEATS2 (YEATS domain containing 2)
- CD55 (CD55 molecule (Cromer blood group))
- FHL2 (four and a half LIM domains 2)
- IGF2BP2 (insulin like growth factor 2 mRNA binding protein 2)
- SFTPA2 (surfactant protein A2)
- GCNT2 (glucosaminyl (N-acetyl) transferase 2 (I blood group))
- CEP170 (centrosomal protein 170)
- SRSF4 (serine and arginine rich splicing factor 4)
- RPL3 (ribosomal protein L3)
- ITPRID2 (ITPR interacting domain containing 2)
- ARHGEF12 (Rho guanine nucleotide exchange factor 12)
- VGLL4 (vestigial like family member 4)
- WASF2 (WASP family member 2)

Decreased expression (100):
HSP90B1, KCNMA1, VCL, HNRNPA2B1, HSPA5, TMSB10, TRIO, THSD4, RPLP2, MT2A, RPL37A, ACTN4, INTS6, SDK1, RPS3, SLC35F3, MACF1, FNDC3B, RPS12, DST, HSP90AA1, RPL11, AKT2, HMGA2, TNS3,
CALR, HSPG2, NAV2, ZCCHC7, HIVEP3, HNRNPH1, ASPH, TPT1, ATM, RPL38, RAD51B, SEPTIN9, RPS27A, ANKRD11, ATG7, P4HB, TPM1, CTBP2, EXT1, RPS8, KCNQ5, POLR2L, PTK2, APLP2, ATP2A2,
SAMD4A, FLNA, MAML3, IMMP2L, SETX, RPS29, EXOC4, RPL9, DOCK1, NOP56, RPLP1, NEK10, RPL28, NUP98, FMNL2, CMIP, ZSWIM6, HUWE1, AHNAK, ANKHD1, RPS23, HM13, UQCRB, LUC7L3, EFNA5,
PRG2, WSB1, MSRB3, DIAPH2, CANX, RSU1, ZNF780B, RPS24, ACTG1, RPS19, MORF4L2, B2M, DNAH14, SMYD3, RPL36, ZEB1, AP2B1, MCL1, GOLGB1, EGR1, LRCH3, RPL31, SPAG9, PDLIM5, COL18A1
